# ionomycin

Organism: Homo sapiens
Source: DSigDB
Evidence: expression signature from Connectivity Map microarrays

Down in MCF7 cells (26):
- ADD3 (adducin 3)
- BRINP3 (BMP/retinoic acid inducible neural specific 3)
- CA2 (carbonic anhydrase 2)
- CASP8AP2 (caspase 8 associated protein 2)
- CCNE2 (cyclin E2)
- CDC7 (cell division cycle 7)
- CRYBG1 (crystallin beta-gamma domain containing 1)
- FANCL (FA complementation group L)
- FGFR3 (fibroblast growth factor receptor 3)
- HACD3 (3-hydroxyacyl-CoA dehydratase 3)
- HSPA1A (heat shock protein family A (Hsp70) member 1A)
- HSPA1B (heat shock protein family A (Hsp70) member 1B)
- IGSF3 (immunoglobulin superfamily member 3)
- MAT2A (methionine adenosyltransferase 2A)
- MCM10 (minichromosome maintenance 10 replication initiation factor)
- MYB (MYB proto-oncogene, transcription factor)
- NFATC1 (nuclear factor of activated T cells 1)
- PCGF3 (polycomb group ring finger 3)
- PDS5B (PDS5 cohesin associated factor B)
- PPP2R1B (protein phosphatase 2 scaffold subunit Abeta)
- PRP4K (pre-mRNA processing factor kinase PRP4K)
- RBM12 (RNA binding motif protein 12)
- RNF8 (ring finger protein 8)
- SLC5A3 (solute carrier family 5 member 3)
- SOBP (sine oculis binding protein homolog)
- TMEM164 (transmembrane protein 164)

Up in MCF7 cells (45):
- ARMCX3 (armadillo repeat containing X-linked 3)
- SLC1A4 (solute carrier family 1 member 4)
- GDF15 (growth differentiation factor 15)
- SDF2L1 (stromal cell derived factor 2 like 1)
- MSTO1 (misato mitochondrial distribution and morphology regulator 1)
- ARFGAP3 (ARF GTPase activating protein 3)
- TRIM2 (tripartite motif containing 2)
- DDIT4 (DNA damage inducible transcript 4)
- EIF2AK3 (eukaryotic translation initiation factor 2 alpha kinase 3)
- SEL1L (SEL1L adaptor subunit of SYVN1 ubiquitin ligase)
- HSPA13 (heat shock protein family A (Hsp70) member 13)
- NUCB2 (nucleobindin 2)
- HYOU1 (hypoxia up-regulated 1)
- FICD (FIC domain protein adenylyltransferase)
- VEGFA (vascular endothelial growth factor A)
- RCAN1 (regulator of calcineurin 1)
- INHBE (inhibin subunit beta E)
- PHLDA1 (pleckstrin homology like domain family A member 1)
- CHAC1 (ChaC glutathione specific gamma-glutamylcyclotransferase 1)
- FKBP14 (FKBP prolyl isomerase 14)
- DNAJC3 (DnaJ heat shock protein family (Hsp40) member C3)
- HERPUD1 (homocysteine inducible ER protein with ubiquitin like domain 1)
- TES (testin LIM domain protein)
- SERPINA3 (serpin family A member 3)
- SEC24D (SEC24 homolog D, COPII component)
- DNAJB9 (DnaJ heat shock protein family (Hsp40) member B9)
- SLC7A11 (solute carrier family 7 member 11)
- CDC6 (cell division cycle 6)
- CRELD2 (CRELD disulfide isomerase 2)
- HSPA5 (heat shock protein family A (Hsp70) member 5)
- WIPI1 (WD repeat domain, phosphoinositide interacting 1)
- GLRX (glutaredoxin)
- TMEM39A (transmembrane protein 39A)
- RNASE4 (ribonuclease A family member 4)
- CDK2AP2 (cyclin dependent kinase 2 associated protein 2)
- DDIT3 (DNA damage inducible transcript 3)
- MSTO2P (misato family member 2, pseudogene)
- FKBP11 (FKBP prolyl isomerase 11)
- MBNL2 (muscleblind like splicing regulator 2)
- FNDC3B (fibronectin type III domain containing 3B)
- MANF (mesencephalic astrocyte derived neurotrophic factor)
- CREB3L2 (cAMP responsive element binding protein 3 like 2)
- EPAS1 (endothelial PAS domain protein 1)
- ZNF165 (zinc finger protein 165)
- SLC33A1 (solute carrier family 33 member 1)
